Gene set: BF-94-CQ58_0.01uM
Species: Homo sapiens
Database: Harmonizome dataset NIBR DRUG-seq U2OS MoA Box Gene Expression Profiles
Description: Dose=0.01uM, 4-bromo-2-(4-isopropylphenyl)-7-methoxy-1-(2-methoxyethyl)-5-((2-(methylthio)pyridin-3-yl)methyl)-1H-benzo[d]imidazole, Calcium-Sensing Receptor (CaSR) Antagonists;Parathyroid Hormone Secretion Stimulants targeting CASR (Novartis, 24753618)
Link: https://pubchem.ncbi.nlm.nih.gov/compound/24753618
Set type: drug perturbation
Association: gene-drug perturbation associations by differential expression of gene following drug perturbation
Measurement: gene expression by RNA-seq

Increased expression (82):
RPS15A LGALS3BP CDC20 KRT17 TIMP1 RPL18 NDUFA13 LGALS1 MPG COX8A MDK COX5B IFITM3 MFAP2 NDUFA11 PPIB RNASEH1 RPS5 ATP5F1D PDZD2 HSD17B10 FBXW5 GADD45GIP1 IMPDH2 PAFAH1B3
RPL18A SNRPB VCX DPM3 S100A6 TPM2 ZNRD2 PIH1D1 RPL37A RPL28 RPS9 RPS15 YIF1A LMNA COX6B1 PCOLCE HSPB1 VPS28 SYNGR1 PMEPA1 SCAND1 BLVRB TUBB SMYD5 SFXN3
NDUFA3 CCNI PHPT1 BSG RPS3 HMGA1 ROMO1 PYCR1 KLHDC3 MVP S100A9 TMEM160 KRT18 LSM7 ERGIC3 NDUFAF8 PDLIM4 MAPKAPK2 MICOS13 ELOB TBCB RPN1 MZT2B EDF1 FIBCD1
NAT14 FAU MRPL40 ATOX1 MLST8 PPDPF PRAF2

Decreased expression (129):
CEP76, TLK2, XPO1, C12orf75, HNRNPF, SELENOF, RRAS2, MAGT1, EEF1A1, VBP1, GTF2A2, DDX55, CTR9, NPM1, TAF9, CBX3, ATG12, RAN, NSD3, ZC3H15, ARMC1, PPA1, KMT5B, CCT4, CSE1L,
RPS6, CDC42EP3, SEPTIN2, ACTG1, TPM1, TPT1, RSL24D1, AKT3, PRDX3, HENMT1, DCLRE1B, NPEPPS, C21orf91, EIF4A2, ERH, NNT, FOXK1, TUBB6, DERL2, TMED10, MFAP3L, COA7, RPS3A, RAP1A, UBE2O,
TCP1, RPL7, MTHFD1L, RETREG3, CNIH1, DSN1, FEN1, SRP19, MRPS23, URI1, PPIL1, CCT5, LRRC37B, R3HDM1, ZNHIT3, FSTL1, WDR45B, GNAS, YBX3, PDE4DIP, RPL12, SUB1, BTN3A3, TCEAL4, NAPG,
TMEM167A, C8orf88, TBC1D31, TSPAN3, DCUN1D2, MTHFD2, SMYD2, XPOT, CALD1, HNRNPAB, COPS4, DENND5A, NIN, COMMD2, EDA2R, RAD21, CGRRF1, IFT52, SLC30A9, INTS10, TNKS, CDK1, PTPN2, UBA5, AURKA,
UBASH3B, HSPD1, EID1, BZW2, KTN1, ALDH9A1, KIAA1191, UBA6, TIMM9, METTL5, SND1, SNRPG, LSM5, WHAMM, YWHAQ, HACD3, IER3IP1, TMED7, MED20, MPC1, MAGEA4, SERBP1, TUFT1, MELK, ARHGAP17,
ZFP91, NSMCE3, PDZD11, TOMM5
